Organism: Homo sapiens
Source: Enrichr library LINCS L1000 Chem Pert
Set type: genes differentially expressed after treatment with a drug or compound
Resource: https://clue.io/

Up-regulated or higher (131):
CAPN10, TGFB3, IGKC, GRID2, MSH6, FOXF1, PSRC1, CEP68, ASRGL1, ZP2, DNAJB4, NPR1, CHRDL1, HDAC6, CLTA, FERMT2, ZNHIT1, APOBR, SORBS3, SYK, FOXC2, CCDC106, CPD, ATN1, RAP1GAP,
SMNDC1, ENSA, APOE, DAP, ALG12, ZNF839, CDH3, RFC5, ATP11A, DAZAP2, IL21R, ATP2B1, RAC2, BET1, CEP76, ABCA6, CACNG4, FBLN1, MLEC, AASS, DCPH1, ZRSR2, ETV2, CARMIL1, CERS4,
CAPG, BHLHE40, CEP83, IFT122, CACNA1D, ABL1, IGF1R, LSM14A, UTP14A, NAXD, CD44, GTF2H2B, FDFT1, DPT, ADAR, CBFA2T2, IQGAP1, PRAF2, UBQLN2, PTPN22, ATRAID, HNF4G, SLC27A3, DLX5, AMACR,
ATXN2L, CFH, CLN8, ARF4, CA4, CDH10, DCT, LHCGR, HNRNPH3, CCR9, ZNRF4, BTN3A2, DUSP22, CD244, CDC40, ZPBP, ATXN10, APEH, ABCA5, JPT2, TRAPPC3, CDC20, CACNG5, DIRAS3, BUB1,
SH3BP5, HLF, NOTCH1, CCL5, EP400, CRISP1, CLU, ARID5B, ARID4B, CCDC30, CHRNG, HLTF, CTAGE11P, GMNN, EIF5B, GHR, AK2, LAMA2, ANXA2P1, FZD3, DHRS7, GPC1, CCR1, TCERG1, DPM2,
GAPDH, ADCYAP1, CUL4B, MIA2, CLPX, DNTTIP2

Down-regulated or lower (67):
ACTB, ADAM5, ADGRE3, AGGF1, ALDH6A1, ALOX12, AMD1, AMH, ANKHD1, ANKRD13C-DT, ANXA3, APAF1, ARL1, ARMC8, ATP8B2, ATP8B4, BAD, BCL6, BDH2, BECN1, BTD, CDH18, CHST3, COCH, COL4A6,
CYP2C9, DBN1, DCAKD, DIO2, DSN1, EED, EML3, ERC2, EXOSC4, FERMT2, FN1, FRAT2, FXYD3, G6PC2, GAS7, GFI1B, GNB3, GPX7, GUCY1A2, HNF4A, HNRNPF, LOC100505650, MBNL2, NUDT7, OXCT1,
PAFAH1B3, PAK4, PIN1, PLXNA1, RFPL2, RFX1, SIKE1, SLC22A1, SLC38A6, SRC, SRPK3, SSTR3, STAT5B, TAF7L, TFDP1, TRAM2, ZC2HC1C

Gene list: CPC017 MCF7 24H-dichlorobenzamil-10.0
